# BRD-K40628462

Organism: Homo sapiens
Source: Harmonizome dataset LINCS L1000 CMAP Chemical Perturbation Consensus Signatures
Set type: small molecule perturbation
Association: gene-small molecule associations by differential expression of gene following small molecule perturbation
Measurement: gene expression by L1000 assay

Increased expression (57):
RPS4Y1 FXR1 SLC35B1 PLCB3 GUCA1B SNF8 ME1 RAB26 ADH1C SAMD14 CD3G WDR6 HSPA8 CACNA1S ACAD10 AMPD1 BCL11B PAK1 DIPK1A IRX4 S100A5 BAD THAP12 LRRC59 DLX4
TM9SF3 STYK1 CD2 MYF5 CYFIP1 TBC1D4 RAB27B ALCAM CXCR6 CACYBP UTP18 KCNK10 DAP3 NOP14-AS1 ZNF155 PDE4DIP TMEM255A GVINP1 ZNF557 MORC4 RPAP3 SMPX MB PTGDR IL7
ADAMDEC1 PNKP ARNT VPS28 DSPP MYOT FRK

Decreased expression (48):
- NR2F6 (nuclear receptor subfamily 2 group F member 6)
- LYN (LYN proto-oncogene, Src family tyrosine kinase)
- PFKL (phosphofructokinase, liver type)
- RAB11FIP2 (RAB11 family interacting protein 2)
- EMX2 (empty spiracles homeobox 2)
- XIC (X chromosome inactivation center)
- CNDP2 (carnosine dipeptidase 2)
- TREM1 (triggering receptor expressed on myeloid cells 1)
- RUVBL1 (RuvB like AAA ATPase 1)
- PAX6 (paired box 6)
- AFP (alpha fetoprotein)
- BTK (Bruton tyrosine kinase)
- APOM (apolipoprotein M)
- AK4 (adenylate kinase 4)
- ARID3A (AT-rich interaction domain 3A)
- MAU2 (MAU2 sister chromatid cohesion factor)
- RPS5 (ribosomal protein S5)
- LMO3 (LIM domain only 3)
- KL (klotho)
- MBNL3 (muscleblind like splicing regulator 3)
- TCF4 (transcription factor 4)
- HBZ (hemoglobin subunit zeta)
- NFE2 (nuclear factor, erythroid 2)
- PDZK1 (PDZ domain containing 1)
- BST2 (bone marrow stromal cell antigen 2)
- CRISP1 (cysteine rich secretory protein 1)
- QPRT (quinolinate phosphoribosyltransferase)
- RPS14 (ribosomal protein S14)
- LIPC (lipase C, hepatic type)
- MNT (MAX network transcriptional repressor)
- CAMK2N1 (calcium/calmodulin dependent protein kinase II inhibitor 1)
- LSM14B (LSM family member 14B)
- LRP2 (LDL receptor related protein 2)
- ARR3 (arrestin 3)
- APOLD1 (apolipoprotein L domain containing 1)
- DNAJA3 (DnaJ heat shock protein family (Hsp40) member A3)
- SLC22A2 (solute carrier family 22 member 2)
- UBE2G2 (ubiquitin conjugating enzyme E2 G2)
- ANGEL1 (angel homolog 1)
- SERPINF2 (serpin family F member 2)
- ARHGEF15 (Rho guanine nucleotide exchange factor 15)
- DDO (D-aspartate oxidase)
- GLDC (glycine decarboxylase)
- FAM222B (family with sequence similarity 222 member B)
- CUBN (cubilin)
- TMT1A (thiol methyltransferase 1A)
- FOXG1 (forkhead box G1)
- PHACTR2 (phosphatase and actin regulator 2)
